Changes In DNA Methylation In Frontal Lobe Of AD Vs Control GSE72778
Homo sapiens, Enrichr library HDSigDB Human 2021

Study: GSE72778
Set type: gene signatures collected for Huntington's disease research
Resource: https://www.hdinhd.org/

Genes (1397):
SMC1B, PWWP2B, FBXO21, GPR50, POU3F3, PLPP4, MND1, JADE3, KCNJ18, MICA, TNFRSF10A, DYNLT3, MEOX2, MEX3D, GATA6, PCDHGA11, PCDHGC4, AGRN, SOX4, SP6, PCDHGC3, DLX6-AS1, DIXDC1, NHLH2, LCA5,
SLITRK1, FAM181B, LPIN1, CDC14C, FMR1, PORCN, TSC22D3, MAPK15, ACTA2, FHIT, AP1S2, PBDC1, TAFA1, GPR173, KDM5D, RTL5, COG2, DCTN4, BTBD19, NRG2, KCNJ11, TOR4A, ZMYM3, RRAGB, CPT1C,
AMELX, HUWE1, IGBP1C, GPRASP2, HOXB4, ADAM19, SHROOM4, BEX2, MTCL2, TMEM164, EMD, AKAP11, PADI2, MMP15, CFAP251, RTN1, GATA5, PCDHGA1, HOXD11, TNFAIP2, NAA10, PER3, RTL8A, MCTS1, NEFM,
DFFB, S100A6, RSPH9, MMGT1, CMTM5, IKZF3, BEX3, FOSL2, SPACA5B, UBA1, STAG2, PACS1, FUNDC2, LRBA, CCDC3, SLC12A8, PAPLN, RARA, PCDH11Y, DISC1, PTPRF, CIMIP2C, POU3F1, ARMCX6, WNK3,
DMD, PDZD11, TNK1, PRDX4, TRIO, PIM1, HNF1B, MED12, PTPDC1, PDE8A, CTPS2, ALDH1A3, CDK6, DOCK11, MED14, KCNE5, DDR1, SHLD2, PRLHR, AGAP2, RPGR, EIF1AX, NFIX, RPS6KA3, CIDEA,
AK1, AIFM1, VASN, SCML2, IL13RA1, RADX, PIGA, ANK2, SIX6, NUDT11, NDE1, CUL4B, FHL1, HLA-DRB1, MAP7D3, BMP8B, ZDHHC15, MOSPD2, SOWAHD, FOXC2, VWA1, TNFRSF10B, HSD17B10, PHF6, TRIM9,
PLLP, CD99L2, FOXD3, SIM1, DPM2, TBX15, TTYH1, CLCN5, KLC2, MACROD2, MRPS18A, CHM, SKI, HOXB6, MAML1, NRIP2, GPC6, SOD3, MECP2, BMP7, ZNF449, KIF21B, IRX1, H2BC18, KCNJ12,
DNAJB5, HAND2, ZIC5, CITED1, KCTD11, RAB39B, ADGRB1, MEIOC, MTHFD1L, MAGIX, NAB2, ZNF205, SSBP4, GRAMD1B, GLA, HHIP, DERL3, TCEAL3, C1QL1, NLGN4Y, EPHX3, TCEA2, PRDM13, TCEAL9, CPA2,
AUTS2, ULK2, NKAP, ZIK1, GRM2, RNPS1, PTCHD1, PRPS2, KIRREL3, SNX21, MARCKSL1, ARMCX4, RAVER2, RGS19, MORF4L2, SLITRK2, FARP1, HLA-DRB4, NBEAL2, NUP62CL, MR1, MTA2, KLHL13, ABCA17P, H3C13,
LPAR5, GLCCI1, RHPN2, SLC18B1, HDX, PIR, F8, CR1L, ECHDC1, HEPH, SLC27A1, DIAPH2, MUS81, KDM3B, RGN, LEFTY2, MORC4, DCAF12L2, DLG3, GDF7, BCL3, RNF112, VSIG10L, CKB, DCTN1,
BGN, GUCY2D, EML3, XYLT1, TBCD, THAP3, USP11, SP8, H3C15, GPR37, CCDC22, UNC79, TMSB15A, EIF3A, ZNF518B, TMEM229A, RHPN2P1, AMN, TNFRSF10D, ITM2A, NLGN3, MPP1, ARX, GABRQ, PRKCZ,
PLEC, RNF32, BIRC8, SERPINB9, KLHL34, PHACTR1, MAP3K20, MAOB, PRKY, GSPT2, TP53I13, SH3KBP1, MOCS1, TEKTL1, UQCRC1, LHX6, PCDHGA2, RTL8C, NDUFA1, EBP, NAV1, GULP1, ESX1, EBF1, ATP6AP1,
KANK1, UHRF1, DLL1, VWC2, CDC42EP5, HS3ST3B1, TMEFF2, RPS4X, PCDHGB2, CLCN4, CDK5R1, TTLL10, DENND10P1, ISLR2, CNTN1, EOLA2, HOXB3, ZNF280C, SLC38A5, EMP3, TMEM87B, RIN3, HAS1, LRCH2, MID1IP1,
HOXD9, ZDHHC9, FOXF2, CSGALNACT1, PTPRN2, NXPH4, SYP, GRIPAP1, PLXNA3, MTM1, REC8, PPP2R2B, UPP1, HOXC6, KIF17, BRF1, MGAT3, TRAF3IP2, TTYH3, HTR2C, AFAP1, TIMM13, FEZ1, AGAP1, CARD14,
ST18, TCEAL5, MTMR1, MYADML2, HLCS, PPP1R9B, OCRL, ANKRD44, DGKK, MGMT, IGF1R, DBNDD2, SHE, NKRF, TIMM17B, PRDM14, CES4A, OPHN1, FAS, YBX2, MYO1G, PGK1, SKIDA1, TRIM72, RBMX2,
MBTPS2, PDLIM2, NEK6, FBXO39, DYSF, NOL4L, WDR44, SMIM10L2A, GATA3, HOXA7, SLC6A1, ELK1, ALG13, WHRN, MPZL1, GPC4, PSMA6, MID1, HENMT1, FLNB, LTK, SMC1A, POMGNT2, RP2, USP53,
CAMTA1, AMER1, SMURF1, NR0B1, PCDH8, LRIF1, HR, TMEM185A, ABCF1, ZIC3, HCFC1, SSBP3, RTL9, SLC9A7, EFNB1, GRIA3, CNKSR2, RPS6KL1, ZMAT1, PDE7B, PHKA1, DENND1C, TIMM8B, TTYH2, PAX9,
ZXDB, ZNF185, POU3F2, EIF2AK4, SPATA18, NLGN4X, COL9A2, RRS1, PABIR3, APOOL, ATF6B, ABCC2, ATP6AP2, RAB1C, SHISA2, HOXA6, RNF208, FNDC11, TCEAL7, CCK, SOX2-OT, TEDC1, MPL, PQBP1, UTP14A,
NKX2-2, AMELY, ALDH7A1, DNAI1, SOX1, CORO7, AMMECR1, HLA-DQB1, CYB5R2, ASTN2, CELSR3, C1GALT1C1, CD247, ZC4H2, PCDHGA8, PPP1CC, KCNC3, HMGN5, SLC10A3, DCHS2, LHFPL2, SNED1, SRPK3, SLC25A14, DSC3,
FABP5, LYSMD2, SPOCK3, DNMT3A, PAQR9, USP9X, SHOX2, DHX40, KLHL3, QRFPR, ZCCHC14, B3GNT9, FOXK1, AFF2, FTX, IER5, STK11, TAF1, FLNA, SYT15, SYT15B, ERCC6L, CD81, SOX10, RASA3,
SMIM10L2B, NXT2, SLC8A2, FMC1, ZBTB45, THBD, MSC, ACVR1, DARS1, RENBP, RAI2, MIR718, ACTN2, THBS1, ARHGEF28, CENPI, GPRASP1, NHSL2, TFAP2A, FXYD6P3, IL4I1, SPACA5, RGS22, TBX22, EDARADD,
EGR3, TBX4, TTBK1, STEEP1, XIAP, NSD1, HDAC7, HCCS, CLIC6, RAB1B, BCORL1, SNX31, MAP2K3, SLC38A4, TBL1X, HOXD10, KLF14, RUNX3, UPF3B, GGA2, SUV39H1, HS6ST2, XK, RTL8B, MICB,
CFAP47, PAX3, CPEB1, WDR45, OSR2, SLITRK4, ZBTB46, GPC3, HOXA3, AXIN2, HLA-DRB5, RAVER1, ENOX2, ITPR1, GFRA1, LOXL2, MAML3, CETN2, AFF3, USP27X, NAP1L2, INTS6L, SIGLEC15, MAZ, FABP5P3,
EGFL6, TRIM31, DENND10, RPP25, PRND, ADAM11, ESR1, NRTN, AKAP5, CR1, MMACHC, RNASEH2C, DKC1, CMC4, LEPR, LBX1, STXBP5L, ZBTB38, KIF4B, AVPR1A, IGSF1, CDH9, SEMA4B, YPEL4, MAMSTR,
GLUD2, MAP3K15, DMRTA2, TNS3, PDE6B, ARHGAP45, SLC16A1, LONRF3, IRS4, ADGRL4, CARMIL2, STK26, TBC1D25, DNAJC6, SLC18A3, NTNG2, ARVCF, NOTCH1, SPOCK2, BRWD3, FXYD3, FOXO4, BEX1, SDHD, DCX,
SLC43A1, THBS2, HLA-DQB2, ZNF182, RERE, SNX12, TMEM255A, MEIS1, OPRL1, RIC3, RASGEF1C, ECE2, CABCOCO1, BEX4, RNF207, REPS2, DBP, ISM1, HOXC5, GNPNAT1, PRR7, UXT, TRPC5, RBMY1J, RBMY1A1,
CACNA1F, FTSJ1, TSPAN7, RBM10, GRIK2, GCNT2, DNAAF6, DOC2B, YIPF6, PFN3, NEUROD2, EXOC3L4, VSTM2B, ZMIZ1, FOXP4, CNP, MTA3, ARHGEF9, METTL16, ZRSR2, PABPC1L2B, MPP2, GTF2H4, BTBD6, LBX2,
MAFF, NEXMIF, MCF2, CMYA5, PLOD1, HOXD8, PCDHB1, SYTL1, TBX3, UTP14C, HOXB7, LYSMD1, MAP3K8, ST3GAL6, MAP1LC3A, RBMY1D, PAK3, ATG16L2, KL, ZNF711, ZRSR2P1, FKBP5, NRK, FAM50A, LOX,
PCDHGB5, IL1RAPL2, RPL39, SYT16, FANCB, DNASE1L1, CLDN15, AR, HSFY1, TAF9B, ELL2, PRRT3, PCDHGA9, DAZ2, TNFRSF1A, CILP2, LMNB2, SOWAHA, EFHC2, PHYHIPL, TNXB, MTURN, LMX1B, BOK, NUDT10,
IDS, SPI1, LEPROT, UBL4A, SHROOM2, ARAF, AARS2, SPIDR, GNL3L, MTCP1, PLEKHB1, RTP1, PABIR2, COL16A1, TRIM71, GPR6, HAUS7, PDZD4, HNRNPF, PANK4, FOXF1, ALDH3A1, TBL1Y, RHOD, HTR2A,
PBX1, IRX4, ZYG11A, MSX2, FOSB, ERBB2, RAB33A, GSX1, MSL3, FRMD5, THOC2, GRM3, FXYD1, CCDC163, HOXB9, IGSF11, HSPA1A, HAPLN2, MARCKS, SDCCAG8, MCF2L, TOX3, CLEC2L, HSFY2, PRRG1,
FXYD7, ANTKMT, PRDM6, RINL, DOT1L, NRXN3, FGD1, RHOBTB3, EFCAB3, MAOA, KRT77, MYO10, FRMD4A, IL1RAPL1, AIRE, SULT4A1, TSR2, CIART, G6PD, SETD1B, GFI1, FZD7, ASPNAT, TRIM67, ATRX,
MSN, OSBPL1A, TRPC4, PJA1, ARHGAP4, FOXE3, TMSB4X, DBX1, VAV2, TGFB3, CDC14B, AMER3, MIR193A, ALPK3, GPR158, MED26, IDH3G, MAGEE2, DUSP1, ACSL4, MID2, NRG3, ADGRG1, PCDHGA10, PLCB2,
ARHGAP22, LRRK1, GPM6B, TUBB3, NFASC, ABCA3, DNALI1, SYNGAP1, SNORD61, ADCY9, AMER2, LAMP2, GNAQ, MLXIPL, PGRMC1, PHF8, RBMY1E, FAM124A, LRRC71, ABCA7, PCDH11X, NXPH2, ADD3, ELF4, BNIP3,
TAPBP, FGFR2, CCDC160, INTU, MGA, GAS7, STARD8, TRIL, DR1, MYO1D, NFIC, TAB3, RIN1, PCDHGA12, PCDHGA4, DUSP9, ZNF503, PCDHGB7, SLC6A8, RAB9B, EBF4, MIR196A1, TBC1D1, C2CD4D, IRF6,
DAB2IP, COL4A6, WDR13, NHS, FMC1-LUC7L2, ZCCHC12, GATM, L1CAM, ISG20L2, DUSP15, WNK4, SPG11, RNF128, HOXA4, MAP3K11, SALL3, SSR4, SNX25, ZCCHC18, C2CD4B, KCNN4, RIBC1, SMARCA1, ESYT1, CSTF2,
UBXN7, HPRT1, PENK, TUBE1, HLA-DRB3, AP3M2, ATAD2, PWWP3A, KCNK15, APOO, H3C14, CPEB4, HRAS, TIMM8A, SLC25A22, ATP7A, TNRC18, SMAD2, SIX3, ZIC1, PTGDS, PPT2, PAX6, HTATSF1, EGR4,
RDH10, SLC7A10, GPR101, BACH2, DST, IKBKG, SLC17A7, VBP1, MCC, SYTL4, GPR37L1, CENPB, ECEL1, SLC25A53, RBBP7, CMPK1, ABCD1, ELAVL3, SLC9A6, RTN4RL1, GABRA3, TFDP1, CHAT, PRPS1, FA2H,
ARMCX3, TAF1L, GABRE, ARMCX5-GPRASP2, TPI1, LRP5, PSMD10, LANCL3, MOSPD1, SYN1, COX7B, ABCB7, USP42, ARHGEF17, LTBP2, CRTAC1, JPH4, CNRIP1, PLEKHO1, NONO, B4GALNT3, INHBB, CCNQ, EBF3, USP51,
RASAL1, BMP4, PGRMC2, PPP1R14A, RIBC2, ANKRD34A, SHC4, SCUBE1, GEMIN8, PCDHGA5, GLRA1, NRBF2, DES, ZBTB33, LAGE3, RBMX, CYP24A1, VWA8, VPS26C, SLC9A3, ADAMTS17, ATOH8, HDAC8, PDE4D, MYO1F,
SH3BGRL, SLC7A5, LIG4, TBC1D8B, SHISA6, CNNM2, RBMY1C, OSBPL5, MSI2, TPBG, PNMA8B, PCDHGA7, PCDHGB8P, NDP, PRICKLE3, PCDH17, ATG4A, FBLL1, SAT1, CDH24, TSPYL2, CRADD, TGFBR2, CDH1, NDUFB11,
GALNT12, CPT1B, TMTC4, PCDHGB6, PCYT1B, SLC35A2, GDNF, LAMB3, MAGT1, FOXL2, STMN4, ACAP1, VMA21, FXYD6, MTMR11, CSNK1D, ZNF385A, COL9A3, NKX2-4, PIEZO2, S100B, GDI1, HNRNPH2, SORBS3, TSPAN10,
PDE4C, TRIM2, SMS, ERBB3, TTC12, STK32C, COX7A1, HSD17B1, ECHDC3, SOX3, SLC22A23, TMEM47, HTRA1, KIF1A, ANTXR2, MAP4K1, TFAP2B, SRPX, MIR106A, SCNM1, LRATD1, KDM6A, MBNL3, SPIN4, GAB3,
SYNE3, SLC6A6, RBMY1B, GRM1, DIO3, CDK18, ASAH1, CERS4, SLC25A10, SLC25A5, NUB1, ODC1, HORMAD2, PRAF2, KLHL15, PIN4, ZNF275, FGF18, PHAX, ADO, NHSL3, CCNYL1, GPC5, TEX26, PRRT1,
RPL36A, NSUN5P2, DPYSL5, PFKL, SLC16A2, DAZ1, KRT19, SLC25A43, CDKN1C, COL4A5, MPDU1, PLEKHA2, ADGRG2, ARHGAP6, ZBTB22, FKBPL, ST7, NMT1, F8A2, HMGB3, COL18A1, NEUROG2, SSBP1, APLN, PHKA2,
CD164L2, MAP7D2, SSTR1, STYXL2, EIF3M, PRDM16, ARID5B, SCN4B, TP73, FAM219A, ELOVL4, MOSMO, RGMB, ITPRIPL2, MYOM2, MEDAG, OTUD5, TSPAN14, KCNAB3, CRYGN, TMEM35A, FEZF2, FAM229B, AGBL4, ZFPM1,
UBE2A, HSPB7, CASK, STK24, GDPD2, PHTF1, MRTFB, TMLHE, SPEG, MAB21L2, SPTBN1, FBXL14, TF, AMOT, RGS9BP, NECTIN1, LAMC1, HOXB1, ZIC4, MAGED2, CALB1, RTL4, XKRX, OLIG2, KLF6,
NR5A1, FER, SERP2, ZNF605, CDKL2, IL7, RFESD, KLF8, SHB, TSBP1, DLX6, TLE1, RGS14, ARHGEF12, VARS2, RHOB, CHRDL1, MTMR7, UTY, NACAD, KIF4A, SLC6A4, RBM41, VTI1B, PNCK,
LRP1B, PRKX, FRMPD4, TAF4, MAGEE1, FAM120C, CCNYL3, TNXA, TIMP1, BCAP31, CDX4, ARMCX2, TRIM15, SLC25A38, RBMY1F, SDCBP2, B3GLCT, PCDH19, CRACDL, HOXA5, ESPN, BCOR, ZSCAN18, MIDEAS, BCAN,
SMURF2, CRMP1, MAGEH1, BMP8A, NTSR1, IGBP1, NUDT15, FOXK2, TCEAL1, TLX2, TRAF5, ARMCX1, KIAA0930, CTIF, GEMIN7, HOATZ, PPP2R1A, KCNC4, LDOC1, CCNYL2, DCAF12L1, PLEKHO2, PAQR6, LDB3, PLXNC1,
TRPS1, PCSK1N, MBP, DAZ4, CDKL5, UPRT, SYT11, KCNA7, GLUD1, CHIC1, SOX18, LHX2, DEF6, SOX2, BRCC3, AHNAK, PNMA3, F8A3, FBXL21P, NRIP3, DAZ3, ZNF608, LMX1A, NPM2, IRS2,
ANKRD11, TMEM171, RNPC3, IER3, PLP2, FHL2, SMIM10, DAZL, TMEM45B, TCEANC, ELMOD1, RLIM, STIM1, CHST7, EIF1AY, CACNB2, KCND1, ZC3H12D, NYAP1, PDK3, NFKB2, PCDHGC5, PDHA1, SLC7A3, CDK16,
FGF13, GPKOW, TNFRSF10C, MIR1247, PPP1R3F, POU3F4, NINJ2, RNF113A, ACOT9, FBXO34, EDA, FAM199X, RBM3, SLC44A2, ADRA1A, CEP104, SBF2, CCR10, IRX2, DUSP6, PROM1, PRDM8, XYLT2, SP5, DDX3Y,
UBQLN2, PLEKHH3, HOXC4, ISOC2, ZNF790, ARMCX5, TCEAL8, CADM1, ARPC1B, DUOX2, BHLHE40, MAGED1, CCDC42, TFDP3, SAMD11, ARHGEF6, FAM3A, RAP2C, CCNA1, NSDHL, GNG7, PRPH, TRO, TSPAN6, ARHGEF3,
PIM2, KLHL35, HSPA1L, ABHD15, ZXDA, TXLNG, APEX2, NOTCH4, SCN2B, GSC, PABPC5, GPR62, EOLA1, PCDHGA6, MATN2, POLA1, PITX1, PTK2B, FOXI2, AMPD2, OGT, DACH2, LAS1L, HOXA2, HDAC6,
TFE3, PCDHGA3, TRMT2B, F8A1, PXK, PLXNB3, NSUN5, PITPNC1, FGF2, VAX1, MACROH2A2, SKAP1, IRAK1, ATP2A3, RBFOX2, RPS6KA6, KLHL4, PCDHGB1, TTC22, PCDHGB4, RORA, APBB2
